Organism: Mus musculus
Source: Enrichr library RNAseq Automatic GEO Signatures Mouse
Set type: genes differentially expressed between conditions of a GEO RNA-seq study

Up-regulated or higher (250):
Aars1, Abcc1, Abcc5, Ablim3, AC149090.1, Acta1, Adam12, Adamtsl4, Adcy1, Adcy5, Adgrd1, Adm, Adss1, Ahcyl1, Ahnak2, Aif1, Ak4, Ampd3, Angpt4, Angptl7, Ankrd1, Ano6, Aoah, Aqp5, Arhgap31,
Arhgap35, Arhgdig, Arhgef12, Arhgef2, Arhgef25, Atf5, Blvra, Btaf1, C3, Cacna1g, Cadm3, Cat, Cbr2, Cd209f, Cdh6, Cdsn, Cldn15, Clec4e, Col6a5, Col6a6, Col8a2, Coxfa4l2, Crabp2, Crip2, Ctsk,
Ctxn1, Ddit3, Ddr2, Dennd2b, Dhrs3, Dlg5, Dpysl5, Dst, Dync1h1, Ednrb, Efs, Eif4g3, Elfn1, Elmo3, Eno1, Eno3, Epb41l1, Epb41l3, Ephb2, Ephx1, Erdr1x, Erfe, Fam162a, Fam53b, Fat1,
Fbln5, Fbn1, Fez2, Fkbp15, Flt4, Fmn1, Fosl2, Fpr1, G6pdx, Gas7, Gdf15, Gdpd2, Gmfg, Gpc6, Gpi1, Gpr84, Gys1, H1f2, H2-Q6, H2bc4, Hacd2, Hoxb9, Htra1, Huwe1, Hvcn1,
Ide, Ifi27l2b, Igfbp4, Igfbp6, Ikbke, Ildr2, Impdh2, Iqgap2, Isyna1, Itga7, Kcnab1, Kirrel1, L1cam, Lamc3, Large1, LHFP, Limd2, Lingo1, Lonp1, Lpl, Lrp1, Lrp2, Lrrc4, Lst1, Ltbp1,
Ltc4s, Lyl1, Lyz1, Lyz2, Macf1, Map1b, Marco, Mdga1, Mertk, Mid1, Mmp9, Mocos, Myo5a, Nadk, Nav1, Ncf1, Ncf4, Ndrg1, Nectin1, Nek6, Nfam1, Nfe2l1, Nfix, Niban1, Nnat,
Nptx1, Nptx2, Nr4a3, Nrcam, Nxn, Nxph4, Olfml2b, Pabpc4, Pacsin2, Pbx1, Pde10a, Pdzd2, Peg10, Phgdh, Plce1, Plin1, Plin4, Plppr5, Pltp, Plxna4, Pnoc, Pnpla7, Pofut4, Ppm1h, Pram1,
Ptp4a3, Ptpra, Ptprf, Ptx3, Ralgds, Rasa4, Rasgrp3, Relb, Rgs10, Rhbdd1, Rassf4, Rragd, Rtn4r, Rxra, Ryk, Sbf2, Scn1b, Sdc3, Selenow, Serpind1, Serpine1, Shisa4, Shmt2, Siglec1, Siglecg,
Sipa1l1, Slc13a3, Slc20a2, Slc24a3, Slc37a2, Slc43a2, Slc48a1, Slc7a5, Sntg1, Snx7, Sod2, Sorcs2, Spock2, Spsb1, Sqstm1, Srgap2, Stc2, Stk40, Susd2, Susd6, Svep1, Syt13, Tbc1d13, Tbc1d2b, Tcfl5,
Tchh, Tes, Tgfbr2, Tgfbr3, Thsd4, Tln2, Tlr2, Tmem150a, Tnfaip2, Tnrc18, Tns3, Tpi1, Trf, Trib3, Tulp4, Ubr4, Ulk2, Usp54, Utrn, Wdfy3, Wdr91, Wnt4, Wt1, Zfand3, Zmiz1

Down-regulated or lower (250):
Pros1, Kctd12, Sema3a, Dpep1, Spp1, Ptgr1, Sparc, Cd36, Itgb3, Lmcd1, Peg3, Socs2, AI464131, Epsti1, Prelp, Galnt18, Gng7, Ahr, Emb, Slamf7, Dpysl3, Trem1, Fmnl2, Fcgr4, Tnfrsf11b,
Adamts9, Prxl2a, Atp1b1, Hmga2, Mmp13, Slc38a4, Fmod, Arg1, Serping1, Srgn, Ctsf, Arl4c, Cyfip2, Psd4, Lrp11, Arhgap24, Npr3, Sema3e, Tbc1d9, Medag, Hgf, Bst1, Rnaset2b, Grb10, Postn,
Cd300lf, Paip2b, Nicn1, Errfi1, Rerg, Has2, Tm4sf1, Plat, Tgfbi, Lynx1, Mfsd6, Retreg1, Scara3, Lilrb4b, Alcam, Lama2, Mtus1, Tnfsf15, Il1r1, Gatm, Tubb2b, Mmp3, Abcg2, Frzb, Coro2a,
Gsdmd, Fkbp14, Irgm1, Fmnl3, Pamr1, Cd34, Tpd52, Ero1b, Suox, Pira2, Gda, Ehd3, Sting1, Dhrs1, Hfe, Ehhadh, Mmp2, S1pr1, Clip3, Fn1, Gm2a, Col8a1, Raet1d, Atp2a3, Siae,
P4ha3, Islr, Rnf157, Aldh1b1, B4gat1, Gask1b, Dusp6, Fgf1, Gucy1a1, Acvrl1, Cblb, Mpzl1, Rgs1, Bmp4, Clca3a1, Cand2, Gucy1b1, Metrn, Ank3, Col11a1, Cd14, Ccn2, Arsb, Tmem176a, Zfp36l1,
Ccn4, H2-DMb1, Pak1, Procr, Rgs16, Serpinb6b, Serinc5, Abcc3, Slamf9, Pkig, Mmp12, Lilrb4a, Fhl1, Ccl6, 2900026A02Rik, Mgll, Ms4a6d, Nid2, Plin2, Nrep, Gcnt1, Efnb2, Rhoh, Loxl3, Dusp5,
Mgp, Itga6, Rasal3, Spon2, Plscr2, Nipsnap1, Pf4, Vcam1, Clec7a, Cyp4f16, Anpep, Slc7a2, Pla2r1, Rbp1, Gprc5b, Atp8b4, Smpdl3b, Mafb, Fgf10, Gstm5, Cpe, B3gnt3, Ggta1, Akr1b8, Akap12,
Ptprq, Acsf2, Entpd1, Thbs2, Rtn2, F13a1, Dkk3, Wdfy1, Wnt5a, Fxyd5, Synpo, Grem2, Chst11, Sspn, Plac8, Adcyap1r1, Cdk18, Ptgfrn, Ccl4, Edn1, Fam234b, Coro1a, Efemp1, Cd72, Ptprn,
Tspan6, Havcr2, Col15a1, Cdkn2b, Qpct, Piezo2, Emilin1, Cavin2, Tmem154, Ccr5, Sema3d, Ptgs2, Smpd1, Cd59a, Trib2, Zbtb8b, Ccr1, Mmd, Col14a1, Osbpl3, Eeig1, Cd276, Ctla2a, Pgm5, Btg1,
Tgtp2, Ccdc8, Lama4, Cxcl12, Gdf6, Uaca, Emp1, Nnt, Aldh1a2, Prkar1b, Sort1, Bgn, AIM1, Sfrp1, Elovl6, Il1rn, Casp3, Fcrl2, Gstm1, Npy, Nes, Fabp5, Inpp1, Ripk3, Tgfb3

Gene list: Bap1 Ko Primary Mesothelial GSE120415 1
Study: GSE120415
